Organism: Homo sapiens
Source: Enrichr library LINCS L1000 Chem Pert
Set type: genes differentially expressed after treatment with a drug or compound
Resource: https://clue.io/

Up-regulated or higher (20):
- ASRGL1 (asparaginase and isoaspartyl peptidase 1)
- ZNF783 (zinc finger protein 783)
- CYP2E1 (cytochrome P450 family 2 subfamily E member 1)
- ABCC8 (ATP binding cassette subfamily C member 8)
- IFI44L (interferon induced protein 44 like)
- ZNHIT2 (zinc finger HIT-type containing 2)
- EHMT1 (euchromatic histone lysine methyltransferase 1)
- SMNDC1 (survival motor neuron domain containing 1)
- ADH5 (alcohol dehydrogenase 5 (class III), chi polypeptide)
- CA14 (carbonic anhydrase 14)
- CEP76 (centrosomal protein 76)
- CALU (calumenin)
- CDH3 (cadherin 3)
- CCL25 (C-C motif chemokine ligand 25)
- PTK2B (protein tyrosine kinase 2 beta)
- EDA (ectodysplasin A)
- FBXO41 (F-box protein 41)
- FBXL6 (F-box and leucine rich repeat protein 6)
- PDGFA (platelet derived growth factor subunit A)
- TRIM13 (tripartite motif containing 13)

Down-regulated or lower (10):
APOOL, EGFR, ABHD2, IL16, EED, H2BC8, ASH1L, ADRA1A, APOC4, APOD

Gene list: CPC014 MCF7 6H-gr-237-10.0
